Organism: Homo sapiens
Source: Harmonizome dataset Tahoe Therapeutics Tahoe 100M Perturbation Atlas
Set type: drug perturbation
Association: gene-drug perturbation associations by differential expression of gene following drug perturbation
Measurement: gene expression by RNA-seq

Increased expression (100):
- FTH1 (ferritin heavy chain 1)
- EGFR (epidermal growth factor receptor)
- MCL1 (MCL1 apoptosis regulator, BCL2 family member)
- CEMIP (cell migration inducing hyaluronidase 1)
- CES1 (carboxylesterase 1)
- GRAMD1B (GRAM domain containing 1B)
- GPRC5A (G protein-coupled receptor class C group 5 member A)
- GAPDH (glyceraldehyde-3-phosphate dehydrogenase)
- LAMA4 (laminin subunit alpha 4)
- SMAD3 (SMAD family member 3)
- FAM13A (family with sequence similarity 13 member A)
- LAMC2 (laminin subunit gamma 2)
- CYP24A1 (cytochrome P450 family 24 subfamily A member 1)
- RNF213 (ring finger protein 213)
- PLEC (plectin)
- SAMD4A (sterile alpha motif domain containing 4A)
- PDE4D (phosphodiesterase 4D)
- BCAR3 (BCAR3 adaptor protein, NSP family member)
- PM20D1 (peptidase M20 domain containing 1)
- SLTM (SAFB like transcription modulator)
- DOCK5 (dedicator of cytokinesis 5)
- ANXA2 (annexin A2)
- ELL2 (elongation factor for RNA polymerase II 2)
- SEMA3C (semaphorin 3C)
- CXCL8 (C-X-C motif chemokine ligand 8)
- LAMB3 (laminin subunit beta 3)
- HSPA8 (heat shock protein family A (Hsp70) member 8)
- SRRM2 (serine/arginine repetitive matrix 2)
- CALR (calreticulin)
- EEF2 (eukaryotic translation elongation factor 2)
- YWHAZ (tyrosine 3-monooxygenase/tryptophan 5-monooxygenase activation protein zeta)
- DDX17 (DEAD-box helicase 17)
- SHANK2 (SH3 and multiple ankyrin repeat domains 2)
- PITPNC1 (phosphatidylinositol transfer protein cytoplasmic 1)
- CEACAM6 (CEA cell adhesion molecule 6)
- MYH9 (myosin heavy chain 9)
- THSD4 (thrombospondin type 1 domain containing 4)
- IGFBP3 (insulin like growth factor binding protein 3)
- NR4A1 (nuclear receptor subfamily 4 group A member 1)
- AREG (amphiregulin)
- NR4A2 (nuclear receptor subfamily 4 group A member 2)
- SF3A1 (splicing factor 3a subunit 1)
- P4HB (prolyl 4-hydroxylase subunit beta)
- MAGEA4 (MAGE family member A4)
- NPC1 (NPC intracellular cholesterol transporter 1)
- TBC1D22A (TBC1 domain family member 22A)
- MSN (moesin)
- ANKRD11 (ankyrin repeat domain 11)
- HOOK2 (hook microtubule tethering protein 2)
- BMP6 (bone morphogenetic protein 6)
- ATP2B1 (ATPase plasma membrane Ca2+ transporting 1)
- TNFAIP8 (TNF alpha induced protein 8)
- EMP1 (epithelial membrane protein 1)
- EPAS1 (endothelial PAS domain protein 1)
- CUL4A (cullin 4A)
- IMMP2L (inner mitochondrial membrane peptidase subunit 2)
- NAMPT (nicotinamide phosphoribosyltransferase)
- NTSR1 (neurotensin receptor 1)
- NFKB1 (nuclear factor kappa B subunit 1)
- BHLHE40 (basic helix-loop-helix family member e40)
- SLCO4A1 (solute carrier organic anion transporter family member 4A1)
- CD163L1 (CD163 molecule like 1)
- EHBP1L1 (EH domain binding protein 1 like 1)
- DSPP (dentin sialophosphoprotein)
- MT2A (metallothionein 2A)
- ATP11A (ATPase phospholipid transporting 11A)
- KCNMA1 (potassium calcium-activated channel subfamily M alpha 1)
- PKM (pyruvate kinase M1/2)
- HSP90B1 (heat shock protein 90 beta family member 1)
- CPE (carboxypeptidase E)
- SLC16A3 (solute carrier family 16 member 3)
- DOCK1 (dedicator of cytokinesis 1)
- LMO7 (LIM domain 7)
- ACTN1 (actinin alpha 1)
- TMEM45B (transmembrane protein 45B)
- TANC2 (tetratricopeptide repeat, ankyrin repeat and coiled-coil containing 2)
- NFKB2 (nuclear factor kappa B subunit 2)
- PPP1R15A (protein phosphatase 1 regulatory subunit 15A)
- HIVEP2 (HIVEP zinc finger 2)
- YBX3 (Y-box binding protein 3)
- FLNA (filamin A)
- AHNAK (AHNAK nucleoprotein)
- APP (amyloid beta precursor protein)
- SPTBN1 (spectrin beta, non-erythrocytic 1)
- GRB10 (growth factor receptor bound protein 10)
- NDRG1 (N-myc downstream regulated 1)
- ZNF638 (zinc finger protein 638)
- EIF4B (eukaryotic translation initiation factor 4B)
- TPM3 (tropomyosin 3)
- NR3C1 (nuclear receptor subfamily 3 group C member 1)
- C1D (C1D nuclear receptor corepressor)
- MAP4K4 (mitogen-activated protein kinase kinase kinase kinase 4)
- MACROH2A1 (macroH2A.1 histone)
- KIAA1217 (KIAA1217)
- MAL2 (mal, T cell differentiation protein 2)
- BMAL2 (basic helix-loop-helix ARNT like 2)
- HUWE1 (HECT, UBA and WWE domain containing E3 ubiquitin protein ligase 1)
- SLC9D1 (solute carrier family 9 member D1)
- ELF3 (E74 like ETS transcription factor 3)
- PLAUR (plasminogen activator, urokinase receptor)

Decreased expression (100):
- ERO1A (endoplasmic reticulum oxidoreductase 1 alpha)
- TXNRD1 (thioredoxin reductase 1)
- AKR1C1 (aldo-keto reductase family 1 member C1)
- ASPH (aspartate beta-hydroxylase)
- CAV1 (caveolin 1)
- TMSB10 (thymosin beta 10)
- TPT1 (tumor protein, translationally-controlled 1)
- PATJ (PATJ crumbs cell polarity complex component)
- HSPA5 (heat shock protein family A (Hsp70) member 5)
- MYL12A (myosin light chain 12A)
- RPL34 (ribosomal protein L34)
- PTGS2 (prostaglandin-endoperoxide synthase 2)
- BIRC6 (baculoviral IAP repeat containing 6)
- RICTOR (RPTOR independent companion of MTOR complex 2)
- S100A10 (S100 calcium binding protein A10)
- BLZF1 (basic leucine zipper nuclear factor 1)
- SLC38A1 (solute carrier family 38 member 1)
- PTPRM (protein tyrosine phosphatase receptor type M)
- RPS24 (ribosomal protein S24)
- ASH1L (ASH1 like histone lysine methyltransferase)
- PHLDA1 (pleckstrin homology like domain family A member 1)
- SCD (stearoyl-CoA desaturase)
- CCND1 (cyclin D1)
- ATP1B1 (ATPase Na+/K+ transporting subunit beta 1)
- RPS25 (ribosomal protein S25)
- TMTC2 (transmembrane O-mannosyltransferase targeting cadherins 2)
- EIF1 (eukaryotic translation initiation factor 1)
- S100A6 (S100 calcium binding protein A6)
- BIRC3 (baculoviral IAP repeat containing 3)
- NF1 (neurofibromin 1)
- LRP1B (LDL receptor related protein 1B)
- RBM39 (RNA binding motif protein 39)
- NIPBL (NIPBL cohesin loading factor)
- TLK1 (tousled like kinase 1)
- PARP14 (poly(ADP-ribose) polymerase family member 14)
- FBXO11 (F-box protein 11)
- TMEM165 (transmembrane protein 165)
- RPS2 (ribosomal protein S2)
- ARID2 (AT-rich interaction domain 2)
- TAS2R14 (taste 2 receptor member 14)
- RPLP0 (ribosomal protein lateral stalk subunit P0)
- ANKHD1 (ankyrin repeat and KH domain containing 1)
- ELF2 (E74 like ETS transcription factor 2)
- FTL (ferritin light chain)
- KDM3A (lysine demethylase 3A)
- STAT1 (signal transducer and activator of transcription 1)
- GPC6 (glypican 6)
- ZMYND8 (zinc finger MYND-type containing 8)
- KMT2A (lysine methyltransferase 2A)
- WASF2 (WASP family member 2)
- SPDYA (speedy/RINGO cell cycle regulator family member A)
- RPS6 (ribosomal protein S6)
- ARL6IP1 (ARL6 interacting reticulophagy regulator 1)
- SBF2 (SET binding factor 2)
- BMPR2 (bone morphogenetic protein receptor type 2)
- TAF1D (TATA-box binding protein associated factor, RNA polymerase I subunit D)
- RAB1A (RAB1A, member RAS oncogene family)
- CAPZA2 (capping actin protein of muscle Z-line subunit alpha 2)
- SUCO (SUN domain containing ossification factor)
- ARID4B (AT-rich interaction domain 4B)
- GNAS (GNAS complex locus)
- JMJD1C (jumonji domain containing 1C)
- ARHGAP32 (Rho GTPase activating protein 32)
- GCLC (glutamate-cysteine ligase catalytic subunit)
- RPS12 (ribosomal protein S12)
- ANKRD17 (ankyrin repeat domain 17)
- RPL35A (ribosomal protein L35a)
- TPD52 (tumor protein D52)
- NAP1L1 (nucleosome assembly protein 1 like 1)
- NFE2L2 (NFE2 like bZIP transcription factor 2)
- SQSTM1 (sequestosome 1)
- DYNC1LI2 (dynein cytoplasmic 1 light intermediate chain 2)
- SLC25A5 (solute carrier family 25 member 5)
- USP34 (ubiquitin specific peptidase 34)
- CANX (calnexin)
- ZNF217 (zinc finger protein 217)
- USP53 (ubiquitin specific peptidase 53)
- PUM2 (pumilio RNA binding family member 2)
- CCNI (cyclin I)
- RIOK3 (RIO kinase 3)
- BRIP1 (BRCA1 interacting DNA helicase 1)
- MAPK6 (mitogen-activated protein kinase 6)
- NABP1 (nucleic acid binding protein 1)
- ARFGEF2 (ARF guanine nucleotide exchange factor 2)
- COPB2 (coat protein complex I subunit beta 2)
- NT5C2 (5'-nucleotidase, cytosolic II)
- HMGA1 (high mobility group AT-hook 1)
- VDAC1 (voltage dependent anion channel 1)
- RPL7 (ribosomal protein L7)
- GCLM (glutamate-cysteine ligase modifier subunit)
- BRWD1 (bromodomain and WD repeat domain containing 1)
- ZFC3H1 (zinc finger C3H1-type containing)
- BZW1 (basic leucine zipper and W2 domains 1)
- RAB10 (RAB10, member RAS oncogene family)
- RPLP1 (ribosomal protein lateral stalk subunit P1)
- RBPJ (recombination signal binding protein for immunoglobulin kappa J region)
- TNS3 (tensin 3)
- IER3 (immediate early response 3)
- CD2AP (CD2 associated protein)
- SLMAP (sarcolemma associated protein)

Set: Cepharanthine_NCI-H1573
Cepharanthine perturbation in NCI-H1573 cell line (Tahoe Therapeutics)
